Organism: Homo sapiens
Source: Enrichr library LINCS L1000 Chem Pert
Set type: genes differentially expressed after treatment with a drug or compound
Resource: https://clue.io/

Up-regulated or higher (10):
CA14, CR2, CDC45, HSD17B11, CACYBP, CLPX, FRZB, ADH5, MNAT1, AZI2

Down-regulated or lower (1):
PTPN21

Gene set: CPC019 HT29 6H-BRD-K58479490-10.0
